Gene list: Larotrectinib sulfate_SW 1088
Species: Homo sapiens
Database: Harmonizome dataset Tahoe Therapeutics Tahoe 100M Perturbation Atlas
Description: Larotrectinib sulfate perturbation in SW 1088 cell line (Tahoe Therapeutics)
Set type: drug perturbation
Association: gene-drug perturbation associations by differential expression of gene following drug perturbation
Measurement: gene expression by RNA-seq

Increased expression (100):
MYH9, SOD2, FNDC3B, GBE1, SLC2A3, AKAP12, NAV2, NEDD4L, AVL9, CRIM1, SKIC3, SPTBN1, HIVEP2, HOOK2, ATP13A3, GOLGA4, PRRC2C, FAM13A, LIMS1, FRMD6, CD44, UBA6, COL6A3, TPM1, BNIP3L,
THBS1, PLEC, ZBTB20, MMP12, CD109, HNRNPU, DDIT4, PDK3, ERRFI1, TNKS, DYNC2I1, FAM20C, HDAC9, PABPC1, KLF7, SIPA1L1, ARFGEF2, CENPF, STC1, ESYT2, TBL1XR1, NAMPT, NAV1, JARID2, FLNA,
GRB10, COL4A2, HNRNPA1, FXR1, VEGFA, ARRDC3, RUNX1, DST, ANO6, MAP3K2, NPTN, TENM3, CTNNA1, PJA2, PDE10A, PCNX1, FMNL2, HUWE1, SSH1, ZMIZ1, RAB8B, ZNF148, PRKDC, UBE2O, CAMTA1,
RIOK3, BIRC3, IRAK2, TCP11L1, DPYSL2, MAML2, PDIA4, MACF1, SUPT5H, LSM14A, PAPOLA, NIPBL, FAM13B, KDM6A, ZNF292, SMYD3, JAK1, VPS13B, BIRC2, FBXO32, NUMA1, CHMP4B, WDFY2, CANX, TANK

Decreased expression (100):
- IGFBP3 (insulin like growth factor binding protein 3)
- GAPDH (glyceraldehyde-3-phosphate dehydrogenase)
- TMSB10 (thymosin beta 10)
- TGFBI (transforming growth factor beta induced)
- HLA-B (major histocompatibility complex, class I, B)
- TIMP3 (TIMP metallopeptidase inhibitor 3)
- HSPA5 (heat shock protein family A (Hsp70) member 5)
- MT2A (metallothionein 2A)
- FTL (ferritin light chain)
- ZC3HAV1 (zinc finger CCCH-type containing, antiviral 1)
- SEC31A (SEC31 homolog A, COPII component)
- TMEM158 (transmembrane protein 158)
- SPARC (secreted protein acidic and cysteine rich)
- HYCC1 (hyccin PI4KA lipid kinase complex subunit 1)
- CALU (calumenin)
- RABGEF1 (RAB guanine nucleotide exchange factor 1)
- CADM1 (cell adhesion molecule 1)
- SERPINE2 (serpin family E member 2)
- SEMA5A (semaphorin 5A)
- GLIS3 (GLIS family zinc finger 3)
- ZSWIM6 (zinc finger SWIM-type containing 6)
- HSP90B1 (heat shock protein 90 beta family member 1)
- HLA-C (major histocompatibility complex, class I, C)
- CDH13 (cadherin 13)
- PDIA3 (protein disulfide isomerase family A member 3)
- NRP1 (neuropilin 1)
- PRSS23 (serine protease 23)
- TPT1 (tumor protein, translationally-controlled 1)
- CAV1 (caveolin 1)
- POTEF (POTE ankyrin domain family member F)
- LOC112694756 (uncharaterized LOC112694756)
- GNB1 (G protein subunit beta 1)
- SEMA3A (semaphorin 3A)
- RPL35A (ribosomal protein L35a)
- PSD3 (pleckstrin and Sec7 domain containing 3)
- COL1A1 (collagen type I alpha 1 chain)
- HIPK2 (homeodomain interacting protein kinase 2)
- FNDC3A (fibronectin type III domain containing 3A)
- VCL (vinculin)
- S100A6 (S100 calcium binding protein A6)
- S100A9 (S100 calcium binding protein A9)
- LOX (lysyl oxidase)
- S100A10 (S100 calcium binding protein A10)
- SLC4A7 (solute carrier family 4 member 7)
- FAF1 (Fas associated factor 1)
- GOLGB1 (golgin B1)
- HLA-A (major histocompatibility complex, class I, A)
- SRPK2 (SRSF protein kinase 2)
- COL5A1 (collagen type V alpha 1 chain)
- ERO1A (endoplasmic reticulum oxidoreductase 1 alpha)
- RRBP1 (ribosome binding protein 1)
- WSB1 (WD repeat and SOCS box containing 1)
- CUL3 (cullin 3)
- RPL34 (ribosomal protein L34)
- TAGLN2 (transgelin 2)
- SLC38A2 (solute carrier family 38 member 2)
- EFNA5 (ephrin A5)
- RAB10 (RAB10, member RAS oncogene family)
- PALLD (palladin, cytoskeletal associated protein)
- P4HA2 (prolyl 4-hydroxylase subunit alpha 2)
- CAPZA1 (capping actin protein of muscle Z-line subunit alpha 1)
- GFPT1 (glutamine--fructose-6-phosphate transaminase 1)
- ANKRD28 (ankyrin repeat domain 28)
- VDAC1 (voltage dependent anion channel 1)
- CDK6 (cyclin dependent kinase 6)
- RTN4 (reticulon 4)
- RPS19 (ribosomal protein S19)
- HM13 (histocompatibility minor 13)
- ZEB2 (zinc finger E-box binding homeobox 2)
- TFPI (tissue factor pathway inhibitor)
- ENO1 (enolase 1)
- PXMP2 (peroxisomal membrane protein 2)
- FBXO11 (F-box protein 11)
- LMNA (lamin A/C)
- MAP4 (microtubule associated protein 4)
- FKBP10 (FKBP prolyl isomerase 10)
- LOXL2 (lysyl oxidase like 2)
- MARCKS (myristoylated alanine rich protein kinase C substrate)
- TENT5A (terminal nucleotidyltransferase 5A)
- ABL2 (ABL proto-oncogene 2, non-receptor tyrosine kinase)
- USP9X (ubiquitin specific peptidase 9 X-linked)
- TPM4 (tropomyosin 4)
- MT1X (metallothionein 1X)
- PKM (pyruvate kinase M1/2)
- CD55 (CD55 molecule (Cromer blood group))
- SERF2 (small EDRK-rich factor 2)
- RAB5A (RAB5A, member RAS oncogene family)
- F3 (coagulation factor III, tissue factor)
- CXCL8 (C-X-C motif chemokine ligand 8)
- LRBA (LPS responsive beige-like anchor protein)
- RPLP1 (ribosomal protein lateral stalk subunit P1)
- EGFR (epidermal growth factor receptor)
- EIF1 (eukaryotic translation initiation factor 1)
- RASAL2 (RAS protein activator like 2)
- DHRSX (dehydrogenase/reductase X-linked)
- SCARB2 (scavenger receptor class B member 2)
- RBM25 (RNA binding motif protein 25)
- SPDYA (speedy/RINGO cell cycle regulator family member A)
- MON2 (MON2 regulator of endosome-to-Golgi trafficking)
- EIF5B (eukaryotic translation initiation factor 5B)
